# CRCGN014_HEPG2_3H:O15

Organism: Homo sapiens
Source: Harmonizome dataset Carcinogenome Chemical Perturbation Carcinogenicity Signatures
Set type: small molecule perturbation
Association: gene-small molecule perturbation associations by differential expression of gene following small molecule perturbation
Measurement: gene expression by L1000 assay

nitrosoethylmethylamine 39.4 um perturbation at 3 h in HEPG2 (Carcinogenome)

Increased expression (27):
GSTZ1, CCDC92, GPER1, EVL, UBQLN2, PRKCD, ABHD6, PPARG, CLPX, KLHL21, TIMM22, MINDY1, ZBTB18, MAP7, DYNLT3, CCL2, POLG2, CXCL2, VGLL4, DCUN1D4, SGPP1, FZD7, WFS1, ZNF589, CYCS,
SNX7, DIPK1A

Decreased expression (20):
- ST6GALNAC2 (ST6 N-acetylgalactosaminide alpha-2,6-sialyltransferase 2)
- OXA1L (OXA1L mitochondrial inner membrane insertase)
- ZNF586 (zinc finger protein 586)
- PCNA (proliferating cell nuclear antigen)
- MAPK13 (mitogen-activated protein kinase 13)
- IDH1 (isocitrate dehydrogenase (NADP(+)) 1)
- LDHD (lactate dehydrogenase D)
- DNAJA3 (DnaJ heat shock protein family (Hsp40) member A3)
- WASHC4 (WASH complex subunit 4)
- CIAPIN1 (cytokine induced apoptosis inhibitor 1)
- CHMP4B (charged multivesicular body protein 4B)
- SNX11 (sorting nexin 11)
- EIF5 (eukaryotic translation initiation factor 5)
- ITFG1 (integrin alpha FG-GAP repeat containing 1)
- GNAS (GNAS complex locus)
- HMG20B (high mobility group 20B)
- TXNDC9 (thioredoxin domain containing 9)
- TLE1 (TLE family member 1, transcriptional corepressor)
- RNF167 (ring finger protein 167)
- MDH1 (malate dehydrogenase 1)
